Organism: Homo sapiens
Source: Harmonizome dataset LINCS L1000 CMAP Chemical Perturbation Consensus Signatures
Set type: small molecule perturbation
Association: gene-small molecule associations by differential expression of gene following small molecule perturbation
Measurement: gene expression by L1000 assay

Increased expression (271):
RPS10, IL21R, POLG2, DUSP2, MN1, MINDY2, IFI44, ASXL1, CHD1, TNFAIP3, RPS18, CDKN2B, MEF2A, MAB21L2, IFI30, PIK3R1, NR2C2, LTA, ZNF423, PHF7, CLCN1, ATF7IP2, PKIA, ELN, VAMP5,
PIGA, HOXC4, ADA, ADAM12, ARID4B, CALHM2, MAVS, ITSN1, TEX14, FER, IFI44L, GPRC5C, HAND1, DVL3, SLC1A3, SNX11, TNFSF9, IBSP, MARCHF6, NAT1, TMPRSS2, TSLIG3A, HMGN5, JAM2, GPC4,
GLT8D1, SLC38A1, SERTAD3, CAMKMT, PGM3, WRN, CCNT1, TXNL4B, MYT1L, BBS7, S100A4, CBLB, IZUMO4, PPIA, TIGAR, GAP43, ATP7A, EXOC6B, CETN3, ZNF197, IRF4, SH2D1A, SLC66A3, FAF2, SLC19A2,
INPP5A, PRMT7, KLHL24, EPM2A, ITGAV, DSE, IRGQ, MYO9B, LMCD1, MYO1D, ZDHHC3, MSI1, OSR2, P2RX3, ATP1A2, PEX5, GPX3, COBLL1, CEP162, EDIL3, AOPEP, NIN, FZD3, TMEM267, SAP30L,
RPL7A, EIF4G3, PANK3, ENDOD1, CRYAB, MREG, ANKRD26, NAALAD2, MMD, ISG15, SSUH2, CEP55, ATXN1, RPS6KA3, BATF3, DCUN1D2, PCDH1, TDRD7, ATP2A2, FOXC1, BRINP3, PCDHA2, ZNF432, ARID3A, CHGB,
IQSEC1, STK3, LIN37, NAP1L3, BNIP1, TDRD1, PIN1P1, ECH1, ARHGAP4, FLRT2, RPL32, NEDD9, ZNF473, SNAI1, TM7SF2, WIF1, ADAMTS2, EPHA7, RBM17, FHL1, RABAC1, PSME4, HOXC6, ARHGEF3, DAG1,
PDGFA, SORBS1, PDPN, SCD, ULK1, LZTS3, SLC30A5, STAG3, ATG16L1, CTSZ, ASAP3, OAS2, PAGE1, PRKACG, PLXNA3, NDUFAF5, JTB, AURKC, LSS, PWWP3A, AKAP13, RRAGD, PCYT1A, REEP1, ALDH7A1,
SH3BGR, SWAP70, GAPVD1, SLC9D1, ERCC2, ASMT, LRRC32, ODAM, PDCD4, UBE3B, IL32, PPP3R1, CPD, SEPHS2, HAPLN1, DCAF6, TRAF1, HTRA2, TTK, INS, MCCC2, SPINK2, KCNH4, SOCS1, VPS72,
CRNKL1, SLC4A7, MX1, SSTR5, ARHGEF18, UIMC1, TMEM135, ZMYM2, HABP4, IFI6, DUSP10, BTAF1, PLAG1, CDR1, GMDS, MYL7, BAZ2A, TPST1, RBFOX1, RIOK2, CCN5, ACTL7B, AGGF1, HMBOX1, TRAF4,
UBE2B, CERT1, MAP4K1, ING1, WDR19, FBLN5, CD3G, IFI35, ATP1A3, AKAP4, TRIM24, FNBP1, FBRS, RWDD2A, ATAD5, C22orf31, SLC7A6, DNAJC6, KANSL1L, LRRN3, DMPK, SORL1, MCUR1, IL3RA, FBLN2,
CRYGC, DAD1, E2F8, EGR1, LAMA2, CDK7, PARD6B, TMEM50B, ASTN2, CCN4, ERG28, FGF12, TSC1, PDZD7, COLQ, MAPKAPK5-AS1, PNLIP, HSD17B6, CDO1, COL16A1, PINLYP

Decreased expression (287):
MSRA, ENOSF1, IFNA7, ZNF835, ADGRA3, DENND2D, GFRA4, NETO2, CADM3-AS1, SIRAL2, OR2W1, PPP1R17, FN3KRP, ST8SIA3, PTPN12, LPA, KIR2DL1, MEFV, ZNF507, MGST2, FOXE3, DPAGT1, ZER1, IFNB1, NME8,
SNU13, TJAP1, NTS, TLR8, HAO2, TRIM44, CDIP1, EIPR1, ELOVL1, IFNA4, RPRM, KIR3DL1, SEPTIN9, TPM1, TTC22, COPS6, STOML2, SLC25A24, TRMT13, RPL38, IFNA14, KCNJ10, BARX1, ACVR2B-AS1, KRTAP5-8,
CYP4F3, APTX, GLS2, ZNF74, CLEC4M, DCTD, CD63, RNPEP, OR2C1, GABBR2, CST7, ANKRD34C, NLRX1, TOR4A, FANCG, LALBA, CLEC4E, PSMA7, CHRM2, METTL9, APOL5, CTNNA3, GSAP, ORAI3, CTDNEP1,
RAB36, RALB, CA9, CFL1, PARP16, CSN1S1, OPHN1, RTL8A, CYP2B6, AOAH, SCD5, ACSM3, TOR3A, GPR18, IFNA10, FAM149A, NPBWR2, HS3ST3B1, PTPN18, EPCAM, AFG3L2, MMP27, CPN1, PUM3, PSMB2,
CCND3, CYP2C19, UBE2I, PLSCR4, TXNRD3, SPG21, PTMA, SLC5A7, ERMAP, EIF4H, IDO1, MAGEF1, P2RY13, INCENP, TNFRSF1A, CXCR3, GRM7, CADPS2, TNMD, U2SURP, SP140L, MTNR1A, SLC8A2, OR7A5, CRLF2,
NELFE, YIPF2, MRAP, TMEM11, ZNF528, OLA1, CYFIP1, AP1M2, DCHS2, TACR1, KAT2A, DNASE1L3, DHDDS, AZF1, KIR2DL4, TMEM248, RAD23A, ARL2BP, PLA2R1, RPS6KA6, KCNV1, CEP170B, KLK6, PLPBP, IPO9,
RRM1, PEX5L, OR1E1, TRIT1, UBE2E3, MLPH, TCF12, ITM2B, PRY, CCHCR1, KAT5, XPO6, H2AX, ADAMTS6, PPIL2, USP29, ATXN3L, TRMU, PRPF19, SDR39U1, TAS2R14, TUBB6, RBMX, P2RY2, GOLGA6A,
SERPINB10, GOLGA8H, CD33, NFX1, GSTT2, MCM3, DNMT1, FRMPD4, KRT10, MTARC1, DIPK2B, LDB2, EPHA2, RAC1, SLC22A6, RIPPLY3, CCL23, ARHGAP22, PKP3, TADA2A, POLD3, ENAH, MTCH2, PCSK2, LAD1,
ACO1, KCNJ2, UBE2L3, MRPS18B, KRTAP2-4, HLA-DOB, PSMB6, TMEM134, WDR74, UMPS, DYNC1I2, RTF2, GGA2, OR52A1, TGFB1I1, TMBIM4, FAM86C1P, CSF2RB, KRTAP4-7, MDM2, UROD, CYP3A43, VPS35, PCNX2, OR7C1,
FLII, TSHR, GPR37, RPS17, CREBL2, HNRNPD, KLF2, FARP1, WDR82, PID1, GALC, SCGB1D1, CA1, OTUB1, CYP4A11, OGFRL1, TMEM109, TCERG1, ZNF135, KIFC3, NELFCD, TNNI3K, CNPY2, PPEF2, CTBP2,
PLPP2, PPP1R9A, LDOC1, CNTLN, G6PC1, TYRP1, MLANA, CYRIA, B4GALNT1, CBLN1, ZC3H7B, PA2G4, USP22, LDHB, SMO, PFN1, EIF3H, FAM76A, NUP107, OGFOD3, CXCR6, MCRS1, CACNA1H, AGK, RERGL,
KCNE2, OR2F1, IFNA21, OVOL2, PRRG4, NEUROD4, TRPC5, MOG, PRC1, FPR2, API5, LRPPRC

Gene list: BRD-K87530935
